Gene set: Pten KO mouse GSE64303 sample 2253
Species: Mus musculus
Database: Enrichr library Gene Perturbations from GEO
Study: GSE64303
Set type: genes differentially expressed after knockdown, knockout, mutation or overexpression of the named gene
Resource: http://www.ncbi.nlm.nih.gov/geo/

Up-regulated or higher (331):
Lipo1, H4c3, Obp1a, Krtdap, Etv1, B230214O09Rik, Hook1, Myrip, Gnptg, Scgb1b27, Ttpa, Tent5c, D330013E07Rik, Wfdc2, Slc41a2, Nucb2, Lpo, Lipa, Fam3d, Cyp2b10, Ccl28, 9530002B09Rik, Adamdec1, Pip, E430024C06RIK,
Pip5k1b, Adrb1, Folr1, Gabra4, H3c14, Gnmt, Klk1b16, Pitx1, Pax9, Agt, Fut9, Fndc5, Aox3, Dgkg, Il22ra2, Slc39a11, Cdc50b, Cck, Saa2, Col8a1, Adamtsl1, Egf, Pycr1, Adtrp, Anxa8,
Ca2, Spp1, Gm8096, Ltf, Tlcd4, Kcnn4, Sh2d4a, Mela, B4galnt2, Klk1b26, Atp2a3, Vsig4, 1200015M12Rik, Elapor1, Slc12a8, Meis2, Creb3l1, Ttc39a, Arg1, Mmp12, AI225934, BC048546, Lalba, Copz2, Gm12888,
Gm7609, Tspan13, Gmds, Adcy8, Nipal2, Ahnak2, Slc60a1, H3c15, Adh1, Lnx1, Malat1, Sval2, Fam221a, Ptx3, Lbp, Hsd11b1, Odam, Lrg1, Slc5a8, Mucl2, Csn1s2a, Tc2n, Cdhr1, Lao1, Dcpp3,
Amtn, 2010003K10Rik, Asns, 4733401A01Rik, H2bc13, LOC100503923, Six1, Ang3, Dcpp2, Plcb4, Gm17767, Bkgd, Tmigd1, Msln, Saa1, Glycam1, Fgg, Wap, Ppp1r3c, Slc17a5, Dnase1, Gdf15, Igh-VJ558, Sprr1a, LOC75771,
Lypd8l, Ss18l2, Pwwp3b, Rnase1, Fam25a, St3gal6, Aass, Egfbp2, Bhlha15, Bpifa2, Atp6v1b1, 5031426D15Rik, Amy2a4, Derl3, Homer2, D1Ertd564e, Prol1, P4ha2, Ica1, Csn1s1, Ncald, Nupr1, Ca12, Pigr, Smco4,
Cdo1, Pex11g, Scgb1b2, Chpt1, Smr3a, Rhpn2, Rab15, Chchd10, Calml3, Rgcc, Igsf5, Chad, Ttr, Ppargc1a, Crisp1, Klk1b24, Mansc1, Cd24a, LOC100047957, Aldh1l2, Prb1c, Gm20199, Atp1b1, Slc25a34, Pglyrp1,
Prb1b, Pla2g12a, Csn2, Ces1e, Susd2, Ceacam10, Klk1b11, Clic6, Mup4, Gpr15lg, H4c2, Pdzk1ip1, Dmrta1, Lcn11, Lipm, Hdlbp, Slc37a2, Galnt3, Ppp1r3b, Phgdh, Cracdl, Scgb2b20, Pnliprp1, Gdf5, D3Ertd108e,
Wfdc3, Prom1, Soat1, 2310065H11Rik, Dcpp1, H2bc4, AW050198, D5Ertd163e, Tesc, Ctsr, LOC102635290, Gm14743, Ggh, Ighg1, Neat1, A830039N20Rik, Chia1, Plpp5, Hey1, Foxc1, Dpyd, G0s2, Klk1b5, Tex15, Rab27b,
Krt77, 9330151L19Rik, Klk1b1, 2210409D07Rik, Meis1, Kyat3, Ca6, Eaf2, Cldn2, Hp, Foxi1, Klk1b9, Hpgds, BC005685, Apod, Ckmt1, Klf15, 3930401B19Rik, BC024139, Rab3d, Dmbt1, Tmprss2, Plekhh1, Prp2, Wfdc18,
Il33, 2810455B08Rik, Exph5, Pcdha2, Adora1, Bglap2, Sh3bgrl2, E330022O07, Cst6, E330018D03RIK, Dkkl1, Cxcl17, Htr4, Klk1b27, Rrbp1, Cpeb4, Kcnma1, Gsta3, Cldn22, Ddah1, F5, 2310035P21Rik, LOC100504128, 3110099E03Rik, Cited1,
Spdef, Tulp1, Aqp5, Fam174b, Clec4n, Fbp2, Atp8b1, Slc25a35, Wfdc12, Ces1d, Mup5, Csprs, Jchain, Padi2, Crisp3, Pon3, H2bc22, Arfgef3, Gm6756, Lrrc36, Ido1, Klk1, Rgs13, Abcb6, Tpd52l1,
Cyp2a5, Cyb561, Ang, Prkaa2, H2-Q2, Sva, Myo5c, Azgp1, Csn3, Cyp2f2, LOC100504841, H2ac18, Amy1, Slc16a12, Slc12a2, Vnn1, Lrrc26, Fuom, Etnk1, Pex11a, Fads2b, Chac1, Pdcd4, Dmkn, Scgb2b27,
Cyp2s1, Fgb, Slc6a14, Lbx1, Plet1, Cst5

Down-regulated or lower (269):
4930579G24Rik, 5730409N24Rik, A330033J07Rik, Ackr3, Acta2, Actg2, Adamts18, Adamts20, Adamts1, Adgrg2, Afap1l2, Agtr1a, AI661384, AI956758, Ajuba, Angptl4, Apoc1, Apol7c, Areg, Armcx1, Armcx2, Arxes1, Arxes2, Aspn, Aurkb,
Bambi, BC035044, Bdnf, Bex1, Bhlhb9, Bmp7, Calca, Carmil1, Casp12, Cav1, Cavin2, Ccl27b, Ccne2, Ccr1, Ccr7, Cd163, Cd209a, Cd209b, Cd209c, Cd209d, Cd209e, Cd38, Cd70, Cd74, Cda,
Cdh11, Cdh2, Chadl, Ckap2, Clec2g, Clec4b1, Cnn1, Col14a1, Col16a1, Col17a1, Col18a1, Col4a1, Col4a2, Col4a5, Col5a2, Col7a1, Col9a3, Colgalt2, Cpa6, Crabp1, Crispld1, Crispld2, Csrp1, Ctnnd2, Cxcl14,
Cyp1b1, Cyp2j9, D8Ertd56e, Dact1, Defb1, Depdc1a, Dst, Dync2li1, Ear3, Ect2, Efhd1, Egfl6, Egr2, Elovl4, Eogt, F2r, Fbln7, Fbn2, Fbxo32, Fhod3, Fkbp10, Flna, Frem2, Fst, Fstl1,
Galnt18, Gjb3, Gm15867, Gm266, Gm2897, Gm3373, Gpr153, Gprasp2, Gpsm2, Gpx7, Gpx8, Grik3, H2-DMa, H2-DMb1, Has2, Heph, Hmcn1, Hunk, Id4, Ifitm6, Igfbp2, Igfbp3, Il17b, Iqschfp, Irag1,
Irx4, Ism1, Itgb8, Itm2a, Kank4, Kctd4, Klhl29, Klhl42, Krt15, Krt17, Krt5, Lama1, Lama3, Lamb1, Lamb3, Ldlrad3, Lgals7, Lgr6, LHFP, Lmo1, LOC100038947, LOC100504837, LOC432459, Ltbp2, Maob,
Matn2, Mdk, Melk, Mex3b, Mir100hg, Mmp9, Moxd1, Pfn2, Mreg, Msrb3, Myh11, Myl9, Ndp, Nexn, Nipal4, Arc, Nox4, Nrep, Ntf5, Olfm1, Osr1, Mia, Oxtr, Pappa, Pbk,
Pcdh18, Pcdhb17, Pde5a, Pdgfrl, Pdpn, Ggt1, Phlda3, Phldb2, Pkia, Pla2g2d, Plat, Plekhb1, Plscr1, Ppic, Ppp1r14a, Ppp2r2b, Mbp, Prickle2, Prkd1, Psmb7, Ptger2, Pthlh, Ptprg, Pxdn, Rad51b,
Rai2, Rbp1, Rbpms, Rcn3, Reck, Reln, Rerg, Rnase2a, Rspo1, S100a14, Sbspon, Scara3, Scn7a, Scube3, Serpinb11, Serpinb5, Serpinb6b, Serpinh1, Slc6a15, Slfn4, Smad6, Smim48, Smtn, Snai2, Sostdc1,
Sox8, Spin4, Sspn, St8sia6, Stbd1, Stmn1, Syt9, Tagln, Tceal3, Tcra, Tenm2, Tenm3, Tes, Tex36, Tfap2c, Tgfb1i1, Thbs1, Them5, Tmem154, Tmem182, Tmem47, Tmsb10, Tnfrsf11b, Tnfsf11, Tnfsf9,
Tns4, Tpm2, Tril, Trim29, Tspan2, Tuba1a, Tubb2b, Vegfc, Vgll3, Vwa1, Wasf1, Wfdc17, Wif1, Zfhx4, Zfp146, Zfp275, Zfp365, Zfp455, Zwilch
